Organism: Homo sapiens
Source: CM4AI KOLF21J CRISPRi Gene Perturbation Atlas, Harmonizome

Up-regulated genes (242):
TMEM151A ZNF703 DYNLL2 MUL1 MILR1 TDRD10 ITGB7 OOSP4B SLC30A4 KLHL6 MAGEB1 NPPA CATSPERH KCNA6 SRL HORMAD1 TBX15 FOXN4 C6orf58 MOGAT3 LILRB4 RUFY4 TMEM191C CDX4 FAM186A
CRYGD SHQ1 CELA2A NR2C1 SPINK9 INSRR COX8C BLMH CCDC27 PCDHA7 APOL6 GBP3 PRR22 OSR2 FAM177B SNX22 FCRL5 GPR171 NUTM2A GNLY RHCG GCHFR HHATL MORC1 XPNPEP2
GALNT5 KIF27 ABCA8 TNFSF15 LRRC49 OR2J3 FRMD4B IRAK4 COL28A1 OR56B4 ISM2 RNF14 GOLGA8O TPPP RTN4 KCNG2 IL12A ZNF750 PLET1 GDPD3 VAT1 MAP3K19 NEK9 OR11A1 SPDYC
OPRM1 DMTN NOP58 TCIM TRANK1 FAM43B CRYBB3 TMEM88 CPA5 GOLGA6L7 DNAJC22 RAMACL MPL STAB1 RPS6KA3 TUBB1 DEFB131B HLX ITGBL1 FBXO47 TMCC3 SEC14L4 LRRD1 FAM90A24 ECM2
LANCL3 ALAS2 CSNK2A2IP H3C3 ZNF674 DPYS KCNN4 CYBRD1 HLA-DQA1 TECTB A4GALT AICDA CRTC3 TMEM271 OXSR1 LVRN FNDC8 ECE1 C2orf66 ENOX1 OR14A2 EVPL MUC7 KCNA4 KNG1
C3orf80 ZFP57 C20orf203 PTH1R KRT17 ASPA HSD17B13 NPHS2 DRP2 SOX18 ASB15 PTPRH TRIM2 AMIGO3 POU5F1B THEMIS OR2A1 TGM3 EZHIP MPP1 ZC3H11B TMEM176A CC2D2A MYH8 SLC26A4
ZNF560 SPAG6 ROPN1L NUTM2F ELANE ELP4 GOLGA8T TMC2 ADAM12 SLC45A2 FAM237B SLC6A13 ALG10B C9orf152 SLC5A7 CRTAM LY6G6D MAN1A2 DDX53 HSF4 ADH1B GALNT8 MT1M RHBDD3 KIF4B
LTK GOLGA6L4 KRT222 NAAA VPS18 SELPLG IL6 MEF2C TEX38 MBD3L3 AGPAT1 MSX2 GARIN1A KCNA5 ANKRD53 TARDBP FYB1 C2CD4A CELA1 TMPRSS3 CXCL13 AKR7A2 EIF2S2 HMX1 HPGDS
RNF39 MAP3K7CL SLC22A11 DXO PCYT1A BIVM GBX2 PHGR1 C15orf62 ADGRG3 OR2T8 MISFA REEP2 C9orf57 PRR36 RHEX PRSS21 LRRN4CL CYP2E1 ADGRE3 LIN37 METTL25B CALHM3 CORO1B ZNF726
RIPK3 C4BPA RHOXF2 NDRG2 HIGD2B TENM3 HAMP PTGES3L CITED1 CYP2D6 RAB11B LINS1 GNPNAT1 KBTBD6 HMGCS2 EIF4ENIF1 DENND6A

Silenced gene: ZNF343
